Set: BRD-K78373679_-666_MCF7_6.0_h_10.0_um
Species: Homo sapiens
Database: Harmonizome dataset LINCS L1000 CMAP Signatures of Differentially Expressed Genes for Small Molecules
Set type: small molecule perturbation
Association: gene-small molecule associations by differential expression of gene following small molecule perturbation
Measurement: gene expression by L1000 assay

Increased expression (37):
H2BC5, TXNL4B, SLC5A3, PTGER4, DNAJB1, HSPA6, COL11A1, H2BC12L, GCH1, DDIT4, ENO2, ANKRD10, SCG2, HBB, FRZB, 1060P11.3, CD44, CHN1, POSTN, ATP6V0E2, TFAP2B, BCL6, PCSK1N, NOX4, SULF1,
HOPX, CHI3L1, PRNP, IGFBP5, TNFSF4, ALB, VEGFA, MT1E, MICAL2, GREM1, H1-2, MT1F

Decreased expression (29):
PCM1, UBAP2, AQP3, PSIP1, ADH5, DACH1, STAMBP, PLA1A, COL9A3, SRC, KIF14, RNF167, ACP5, CHD7, BASP1, CLPX, GRB14, QKI, LBR, YBX3, CCND2, ID2, CXCL12, ALDH1A3, ODC1,
INTS3, KLF4, CPS1, UTP14A
